# Moexipril

Organism: Homo sapiens
Source: Enrichr library LINCS L1000 Chem Pert Consensus Sigs
Set type: genes differentially expressed after treatment with a drug or compound
Resource: https://maayanlab.cloud/sigcom-lincs/#/Download

Up-regulated or higher (247):
ABAT ABCC3 ABLIM1 ACAT2 ADAM10 AEBP1 AHNAK ALDH5A1 ANXA1 ANXA3 AP1S1 AQP4 ARGLU1 ARPC1B ARPP19 ATP10A ATXN10 AUTS2 AZGP1 B4GALT1 B4GALT4 B4GALT6 BANF1 BANK1 BAX
BID BLNK BPHL BST2 C1QBP C7 CADM1 CARMIL1 CAV2 CCL20 CCNL2 CDC20 CDKN1B CEP70 CHEK2 CHP1 CHST15 CLC CLDN1 CNIH3 CNN3 COBLL1 COCH CPA3 CRIP1
CRK CSAD CSF2RB CSGALNACT1 CTBP2 CXCR4 CYP24A1 CYP2E1 CYP4F3 DAXX DCBLD2 DENND2D DEPTOR DHDDS DIDO1 DKK3 DLC1 DPY19L4 DPYSL3 DSG2 DYNC2LI1 EFHC1 EHF EIF5A ELOVL2
EML4 EMP1 EMX2 EPCAM ERBB2 ESRP2 ETNPPL EYA2 EZR FABP5 FAIM FBXO11 FCGR2B FGFR3 FHOD3 FIS1 FOXO1 GALNT7 GNG7 GPR183 GPX7 GRAMD1C GRB14 GRB7 GRWD1
GTF2I HERC2 HIPK3 HMGB2 HOXB6 HOXB7 IARS2 ID1 ID4 IFI6 IFT38 IGLL1 IL13RA1 IL1B IQCK ISOC1 ITGB3 JPT2 KCTD12 KRT19 KRT8 LAMP3 LAMP5 LXN MAPK1
MARCKS MBD2 MDFIC METTL3 MEX3D MIPEP MMP7 MPO MPPED2 MSL1 MUC16 MYBPC1 MYO5C NCAM1 NDUFB7 NELL1 NFATC3 NIPSNAP2 NMT1 NPY NRP2 NSG2 NUDT4 NUSAP1 NUTF2
OAS2 OFD1 OSBPL11 OSMR PAK1IP1 PARVA PAX5 PCTP PDAP1 PDLIM1 PEG3 PENK PEX10 PLA2G4A PLA2G5 PLOD2 PMEPA1 PNN POLR2J PON2 PON3 PPIC PPP1R1A PPP2R3C PRKAR2B
PSD3 PSMC3 PSMC3IP PSPC1 PSRC1 PTBP3 RBM3 RFC3 RFC5 RFNG RGL2 RNFT1 ROBO1 RPL10 RPP40 RREB1 RRP8 RRS1 RSRP1 RUBCNL S100A10 SDC4 SELL SLC15A2 SLC22A1
SLC25A14 SLC25A15 SMARCA1 SMC1A SNAP25 SORL1 SPOCK1 SRI SRPX SRPX2 SRSF1 SS18 SSX2IP ST14 ST3GAL5 ST6GAL1 STT3A SYK TAF1D TARBP1 TBC1D31 TCIM TCL1A TFPI2 TGFBI
TGFBR2 TGM2 THBS1 TMPRSS2 TOM1L1 TPBG TREM1 TRIM2 TRIM58 TSC22D1 TSEN2 TSPYL5 U2SURP UFM1 UGT2B28 VCAN VWA8 WNT5A WWTR1 ZBTB18 ZNF532 ZSCAN16

Down-regulated or lower (249):
ABHD6, ACTC1, ACTG2, ADARB1, ADM, AKR1C3, ALDH1A1, APOD, ARHGEF28, ARL4A, ARMCX1, ASPA, ASS1, ATF3, ATP6V1D, BAMBI, BASP1, BBOX1, BEX1, BEX3, C1QA, C1QB, C2CD2, C2CD5, CA12,
CALR, CASP10, CCP110, CFD, CHI3L1, CHMP6, CITED1, CLEC2B, CLIC3, CLIC4, CLU, COL4A6, COL6A1, COL6A2, COL6A3, CPVL, CRABP1, CRCT1, CREG1, CRYAB, CST1, CTSH, CTSK, CX3CR1, CXADR,
CXCL10, CXCL12, CXCL9, CYP26B1, DDX10, DDX3Y, DHCR7, DHRS2, DKK2, DNAJB2, DSG1, DUSP5, EBI3, EDNRB, EGR1, EIF1AY, EIF2AK3, ELMO1, ENPP1, ERLIN2, ESR1, FABP7, FCER1G, FCGBP, FGF13,
FNBP1, FOXN3, FRZB, GAB2, GAL, GALNT6, GBP1, GPER1, GPR137B, GRK5, GULP1, HACD3, HBB, HBEGF, HK2, HLA-DQB1, HLA-DRA, HMGCS1, HMOX1, HPGD, HPRT1, HSD17B2, HSPA2, HSPB8, HYOU1,
IFITM3, IKZF1, IL32, INSR, ISG20, ITM2A, ITPRID2, KCNE4, KCTD14, KDM5D, KLF11, KLK10, KLK11, KLK12, KLK5, KRAS, KRT1, KRT14, KRT15, KRT17, KRT5, LAIR1, LCN2, LCP1, LDOC1,
LPCAT4, LY96, LYPD3, LYZ, MAN2A1, MANF, MCAM, MED13, MME, MNDA, MT1E, MT1F, MT1G, MT1H, MT1HL1, MT1X, MT2A, MUC5B, NCALD, NCK1, NEFM, NOTCH1, NRN1, NTRK2, NUPR1,
OLFM1, OLFM4, OLFML2A, OPTN, OXTR, PCLAF, PCNA, PCOLCE2, PCP4, PCSK1, PDGFD, PGAM1, PHACTR2, PIP, PKM, PLIN2, PLK2, PLPP1, PLXNC1, PODXL, PPARG, PPP2R5E, PRL, PRSS3, PSCA,
PTGDS, PTGER4, PTN, RABAC1, RBPJ, RBPMS, RDH11, REEP1, REEP5, RGS13, RPS4Y1, RRAGD, RYBP, S100A14, S100A7, S100A8, S100A9, SCGB1D2, SECISBP2L, SECTM1, SELENBP1, SERPINA1, SERPINB2, SERPINB5, SERPINE2,
SERPINI1, SLC1A3, SLC25A46, SLC2A3, SLC38A1, SLC6A3, SLC75A1, SLCO4A1, SMPDL3A, SNCA, SOD3, SOX10, SPINK4, SPINK5, SPRR1A, STAB1, STAG2, STK38L, STXBP1, SUB1, SULT1C2, TACC1, TCN1, TCTA, TFF1,
TFF3, TGM1, TIMM9, TLK2, TMEM176A, TMEM176B, TMPRSS3, TRH, TRIB3, TRIM29, TRPA1, TSPAN4, TSPAN8, TTC39A, TUBA1A, TUBA4A, TYMP, UBE3C, VAT1, VDAC3, VEGFA, VSIG4, VSNL1, XBP1
